# NSD2

Organism: Homo sapiens
Source: Harmonizome dataset LINCS L1000 CMAP CRISPR Knockout Consensus Signatures
Set type: gene perturbation
Association: gene-gene associations by differential expression of gene A following perturbation of gene B
Measurement: gene expression by L1000 assay

Increased expression (250):
IFI44L, IFI44, MX1, KRT7, LGALS3BP, OAS2, OAS3, TUBB6, KRT17, TACSTD2, IFI6, OAS1, IFIT3, SNAP25, SLPI, MMP7, IFIT1, KRT14, MYBPC1, SSBP2, RELB, TRIM22, TGM2, RBMS1, GBP1,
TNFSF10, CHI3L2, GABRP, USP18, XIC, CD53, COG7, IFI27, DKK1, SLC6A14, OXA1L, ISG15, H2BC12, ANXA3, TCTA, CSRP3, MGP, LAMP3, IRS1, GBP2, COQ8A, ALDH1A3, RSAD2, HOPX, ARHGDIB,
XAF1, NFIB, MSX1, SPTBN1, ISLR, AOPEP, SCGB1A1, ID3, EGR1, RNF167, ANOS1, ALOX5, EGR2, CTSB, SOBP, SCEL, ACTB, NFATC3, A2M, CCNA2, H2BC5, CH25H, SRSF1, CNTN1, GPRC5A,
CHPT1, LAPTM5, ZMAT3, ZDHHC6, GNAS, CHST11, UBE2H, CHI3L1, H2AC6, GLUL, LAMC2, MYH10, PHF11, WASHC4, HMGCS1, IGF1, FOXO1, SHFL, LAIR1, MUC5B, IFI30, NCKAP1L, TMEM100, KCNN4, CDKN1A,
MTUS1, JMJD6, ACTA2, DLST, PI3, GANAB, MYD88, SFTPB, LMO3, FN1, RRAGA, ALDH1A2, LTF, RIGI, VSIG4, LTBP2, CYTH1, AHCYL1, PRNP, SERPINB9, S100P, SERPINA1, CYP1A1, LHFPL6, IRF9,
PCDH9, SPOCK2, PODXL, TMEM230, SERPINA3, SAMD9, DPYD, SFRP1, LAMA4, TNFRSF10B, CEACAM6, TREM1, GABRE, ZBTB35, USP7, MYO1C, S100A2, SOX4, STAT1, CYP1B1, TNNC1, NPIPA1, MCL1, RSL1D1, TLK2,
BST2, CD14, S100A11, PGC, AKAP12, CD70, ADAR, TNFAIP3, IFIH1, POU4F1, MKNK2, CX3CR1, XPO7, HBEGF, IFIT2, PKD1P1, C3, C1QA, CX3CL1, MX2, ENTPD1, SLIT2, CCN2, COPA, SLC35D1,
ISG20, STAC, CXCL13, KRT81, HOMER1, SRSF5, HMOX1, DCBLD2, GIMAP5, SLC34A2, SPARCL1, DOCK2, BCAT1, ZNHIT6, KANK2, CANX, LRRN3, DNAJA1, MAVS, UBXN7, EIF2AK2, SFTPA2, ASAP1, NEAT1, CNN3,
TIMM9, TRH, PGD, HLA-DPA1, DIO2, EIF5, IRF7, LIPG, SASH3, ALOX5AP, TNFAIP2, RRBP1, REEP5, UBA7, IFI16, EMP1, DNAJA3, SRPRA, ABLIM1, MAP1B, LRRFIP1, CDC42SE1, RNASET2, TNFRSF12A, EIF4G1,
ZNF185, PMAIP1, MLXIP, CSF1R, PRDX1, EPHB2, ABCA1, LY6D, SFTPD, ANKFY1, SOX9, HSP90AA1, WIF1, EGFL6, BAG3, EIF2S3, UBASH3A, MET, CASP7, SFTPC, ATP6V1B2, UBE2I, PRMT1, SORL1, CXCL10

Decreased expression (250):
MAP7 SLC3A1 FST PRKAR2B VCAM1 ADIRF PCK1 SLC6A8 FGFR3 MUC2 GREM1 UGT2B15 RPS4Y1 BMP4 SGK1 CLEC3B DNASE1L3 PDZK1 PBLD PRKACB CHEK2 LGALS4 DCXR CXCL12 ISYNA1
RNASE1 NANOG CXCL14 UGT2B17 HOXC6 AOC1 CLCA1 ACSM3 TXNDC9 CLC TNNT1 OLFM4 ABCC4 FAM162A AGTR1 DACH1 LEFTY1 VNN1 PPP3CA RPA3 CGA SEPTIN11 LIN28A BEX4 TFF1
SPINK4 GBA3 FRZB DAB2 LGALS2 GSTA1 FASN SERPINE2 IMPA2 PPA2 DEGS1 ADM KRT20 PTGS2 HTRA1 SLC27A2 PDE9A NPY1R COMP LOXL1 REG1B ANXA4 ECI2 GNG11 COMMD8
MGAM UGT2B28 ZG16 TOB1 BMX SERPINI1 HOXC10 FTH1 GCG LACTB2 SI ACAT2 MBL2 LPAR1 WFDC1 PKM NVL NPTX2 KCNS3 REG1A IPO13 ADD3 PPP1R13B MMP1 HMGCS2
TSPAN12 CTSK GRAMD1C NUSAP1 SST PLEKHF2 ARHGAP29 SNCA CBS LGALS1 TENT5C TRHDE AKR7A3 ANXA13 PCOLCE2 CD36 F2RL1 SLCO4C1 DPYSL2 JCHAIN HBB KRAS TOX3 TIMM22 FABP1
PDE2A MAP3K5 UGT2A3 AKAP8 PRG2 HDAC9 S100A4 RBX1 PDCD4 SNRPG IL6R RCAN2 CTBP2 SERPINB6 GUCA2A CREBL2 HMGN5 HOXD1 SLC17A3 FXYD2 ZNF329 PTP4A2 RAP1GAP2 TMSB15A NNMT
SNAI2 KIAA0930 MOK TCEAL9 IFT27 PDGFRL SLC26A3 IL7 MCTP1 PFDN5 SYNGR3 SEMA6A RECK ZBTB18 NMU SLC44A4 PKP2 ACVR1B RPS5 TBC1D16 AKAP7 GAS6 CDH16 HSPA2 GNG12
ICA1 ZBTB20 EMX2 FAM149A INSIG1 ADRA2A TST ALDH8A1 PPP1R3C QDPR CHKB COX17 CRYL1 COBLL1 MTREX ENPEP EEF1E1 GCAT BEX3 SPATA20 CCNG2 H1-4 IKZF1 TSPAN4 GAMT
ZBTB10 GBE1 POLE2 CBX3 P4HA1 CAMK2N1 SMYD3 LSM5 P3H2 ZSCAN18 PLCL2 NDN GLUD1 FOLR1 STX8 PCCA SKAP2 DNMT3B IMPACT LAMA5 ADAMDEC1 NFU1 SPINK1 PPP2R5C ALDOB
TECR PDGFRA MTFR1 PPP2R3A SLC37A4 AKR7A2 ADH1C ALPL ZNF544 HSD11B2 INTS1 FBXO28 CFH TMEM14B GSTM3 DCT ASRGL1 PIGT ZNF395 CYB5A SORBS3 NDRG1 EIF1AY MYRIP NR5A2

Link: https://ncbi.nlm.nih.gov/gene/7468
